# LJP005 HCC515 24H-WZ-3105-0.12

Organism: Homo sapiens
Source: Enrichr library LINCS L1000 Chem Pert
Set type: genes differentially expressed after treatment with a drug or compound
Resource: https://clue.io/

Up-regulated or higher (184):
CYRIA, H2AC8, H1-2, LAMP1, SC5D, SCPEP1, SELENBP1, SERPINI1, RHOB, HP, HSPB8, IFI6, CD36, CTSB, APOD, GSN, CDH1, GADD45A, ADM, SPON2, AQP9, H2BC5, CST3, EMP1, A2M,
CCN1, SPARC, EPAS1, ATF3, LGALS3, GRB14, PTN, PLK2, SAT1, CD93, H2AC6, FCER1G, MT1X, PDIA3, MAOA, ARPP21, HACD3, CTSL, NDRG1, YTHDF1, LCN2, ASAH1, NCF1C, PLEKHF2, H2BC4,
ENPP1, CDK5R1, PMAIP1, FN1, PRR7, GPNMB, LGMN, HNRNPL, HMGCS1, SFN, SCUBE2, MT1E, RTN4, REEP5, IFI30, ASPN, ZFP36, NPL, MMP9, CCN2, H2BC7, GADD45B, CYBB, CHERP, AQP1,
RAPGEF2, KRT5, COL1A1, ATP6V0B, IL7R, SRSF6, KLK10, SOX4, H2BC8, CD14, PCDH9, FABP4, PDE8B, GM2A, PCP4, ARG2, FERMT2, PSAP, PHLDA2, MAP2K3, SPRR3, PDP1, RGS5, SERPINF1, ENC1,
PLEKHB2, MAFB, CHI3L1, CLU, SPARCL1, PFKFB3, MAP2K1, TUBB2A, GPM6B, BID, ZNF91, WIF1, APLP2, LYPD3, PHACTR1, CDKN1B, KRT23, AK5, PI3, PECAM1, CD163, KRT14, NRGN, ATP6V0D1, THY1,
EEF1A2, CLDN5, CLIC3, H3C10, ANPEP, H2BC21, CRISP3, CXCR4, SPRR2B, STEAP1, CCL20, CD9, CXCL8, VDAC1, KLF2, COASY, ALB, PPP1R16B, SPRR1A, IGFBP7, BCL6, TF, PDE2A, ADIRF, SDC2,
CES1, GPX3, CXCL14, PPBP, PLP1, ACKR3, CALD1, TACSTD2, LMO3, S100A9, S100A12, ALDOC, EDN1, TMEM158, ID2, PRNP, SELENOP, TSC22D3, CRYAB, GLUL, MEF2C, XIST, GAS7, NTRK2, GRN,
RCAN2, FOS, CYP4B1, HBB, FOXO4, PLTP, TRIM36, SGK1, EGR1

Down-regulated or lower (53):
- CDCA4 (cell division cycle associated 4)
- IMPA2 (inositol monophosphatase 2)
- DLK1 (delta like non-canonical Notch ligand 1)
- PAICS (phosphoribosylaminoimidazole carboxylase and phosphoribosylaminoimidazolesuccinocarboxamide synthase)
- TYMS (thymidylate synthetase)
- IGFBP6 (insulin like growth factor binding protein 6)
- TFPI2 (tissue factor pathway inhibitor 2)
- RXYLT1 (ribitol xylosyltransferase 1)
- KRT7 (keratin 7)
- CDK4 (cyclin dependent kinase 4)
- PAPOLA (poly(A) polymerase alpha)
- BEX3 (brain expressed X-linked 3)
- PLAC8 (placenta associated 8)
- SLC2A10 (solute carrier family 2 member 10)
- LAPTM4B (lysosomal protein transmembrane 4 beta)
- ORMDL2 (ORMDL sphingolipid biosynthesis regulator 2)
- TIMM9 (translocase of inner mitochondrial membrane 9)
- PSIP1 (PC4 and SRSF1 interacting protein 1)
- PYCR1 (pyrroline-5-carboxylate reductase 1)
- RFC2 (replication factor C subunit 2)
- POP4 (POP4 ribonuclease P/MRP subunit)
- LSM6 (LSM6 homolog, U6 small nuclear RNA and mRNA degradation associated)
- RPA3 (replication protein A3)
- PSMG1 (proteasome assembly chaperone 1)
- ALDH1A1 (aldehyde dehydrogenase 1 family member A1)
- KDELR3 (KDEL endoplasmic reticulum protein retention receptor 3)
- ITM2A (integral membrane protein 2A)
- RARRES1 (retinoic acid receptor responder 1)
- SPTSSA (serine palmitoyltransferase small subunit A)
- DNAJC12 (DnaJ heat shock protein family (Hsp40) member C12)
- DTL (denticleless E3 ubiquitin protein ligase adapter)
- NIPSNAP1 (nipsnap homolog 1)
- COA3 (cytochrome c oxidase assembly factor 3)
- TCEAL9 (transcription elongation factor A like 9)
- ARFIP2 (ARF interacting protein 2)
- MCM3 (minichromosome maintenance complex component 3)
- USO1 (USO1 vesicle transport factor)
- STK10 (serine/threonine kinase 10)
- MATN2 (matrilin 2)
- SLC37A4 (solute carrier family 37 member 4)
- TNFSF10 (TNF superfamily member 10)
- MBNL1 (muscleblind like splicing regulator 1)
- TPI1 (triosephosphate isomerase 1)
- MRPS16 (mitochondrial ribosomal protein S16)
- MRPL12 (mitochondrial ribosomal protein L12)
- NMI (N-myc and STAT interactor)
- ATP5MC2 (ATP synthase membrane subunit c locus 2)
- ABCC3 (ATP binding cassette subfamily C member 3)
- TGM2 (transglutaminase 2)
- HDGFL3 (HDGF like 3)
- SGCE (sarcoglycan epsilon)
- OBSL1 (obscurin like cytoskeletal adaptor 1)
- AK1 (adenylate kinase 1)
